Insoluble Proteins In The Brains Of WT Mice PMID31138642
Mus musculus, Enrichr library HDSigDB Mouse 2021

Study: PMID:31138642
Set type: gene signatures collected for Huntington's disease research
Resource: https://www.hdinhd.org/

Genes (38):
- Aip (aryl-hydrocarbon receptor-interacting protein)
- Aldh9a1 (aldehyde dehydrogenase 9, subfamily A1)
- Ankrd63 (ankyrin repeat domain 63)
- Apool (apolipoprotein O-like)
- Blvra (biliverdin reductase A)
- Chmp5 (charged multivesicular body protein 5)
- Cnpy2 (canopy FGF signaling regulator 2)
- Cul5 (cullin 5)
- Dcaf7 (DDB1 and CUL4 associated factor 7)
- Ehd4 (EH-domain containing 4)
- Eif3f (eukaryotic translation initiation factor 3, subunit F)
- Ergic1 (endoplasmic reticulum-golgi intermediate compartment 1)
- Gak (cyclin G associated kinase)
- Grm2 (glutamate receptor, metabotropic 2)
- Hmox2 (heme oxygenase 2)
- Iars2 (isoleucine-tRNA synthetase 2, mitochondrial)
- Lamtor4 (late endosomal/lysosomal adaptor, MAPK and MTOR activator 4)
- Mccc2 (methylcrotonoyl-Coenzyme A carboxylase 2 (beta))
- Mpi (mannose phosphate isomerase)
- Oga (O-GlcNAcase)
- Omp (olfactory marker protein)
- Pag1 (phosphoprotein associated with glycosphingolipid microdomains 1)
- Pak2 (p21 (RAC1) activated kinase 2)
- Pak3 (p21 (RAC1) activated kinase 3)
- Prkce (protein kinase C, epsilon)
- Rgs14 (regulator of G-protein signaling 14)
- Rgs20 (regulator of G-protein signaling 20)
- Rptor (regulatory associated protein of MTOR, complex 1)
- Scg2 (secretogranin II)
- Slc6a7 (solute carrier family 6 (neurotransmitter transporter, L-proline), member 7)
- Slk (STE20-like kinase)
- Srm (spermidine synthase)
- Synpr (synaptoporin)
- Tbk1 (TANK-binding kinase 1)
- Thnsl1 (threonine synthase-like 1 (bacterial))
- Tmsb4x (thymosin, beta 4, X chromosome)
- Tspan2 (tetraspanin 2)
- Vamp1 (vesicle-associated membrane protein 1)
